Organism: Homo sapiens
Source: Enrichr library LINCS L1000 Chem Pert Consensus Sigs
Set type: genes differentially expressed after treatment with a drug or compound
Resource: https://maayanlab.cloud/sigcom-lincs/#/Download

Up-regulated or higher (244):
ABL1, ABLIM1, ACTC1, ADAMTSL3, ADARB1, ADSL, ALCAM, AMIGO2, AMOTL2, APEX1, APP, ARFGAP3, ARG2, ARNT2, ASNS, ASXL2, ATF4, ATP2B4, ATXN10, BCAS3, BEX3, BFAR, BTBD3, CA11, CADM1,
CAPG, CCN2, CCNB2, CD40, CD55, CDH13, CEBPG, CELSR1, CHAC1, CHI3L1, CITED2, CLDN4, CLTA, CNN1, COG7, COL9A2, COXFA4L2, CPA3, CPB1, CREB1, CRISP3, CSTA, CXCL9, CYFIP2, DCT,
DDX3Y, DENND1B, DES, DHRS1, DNAJA3, DPYSL2, EIF1AY, ELF5, EMX2, EPHA2, ERBB3, EXT1, FAM86B1, FHL2, FKBP1A, FKBP4, FOLR1, FXYD2, FZD6, GABRP, GALE, GDF15, GPNMB, GPR18, GSDME,
GTPBP8, GUCY1A1, HCFC1R1, HDAC9, HDDC2, HK2, HLA-DOB, IDO1, ITGBL1, JCHAIN, KANK1, KAZN, KCNK3, KCNS3, KDM5D, KRT14, KRT16, KRT17, KRT23, KRT5, KRT6A, KRT6B, LDOC1, LMOD1, LONP1,
LOX, LRRC1, MAGEF1, MAP7, MB, MEST, MET, MIOS, MLPH, MMP2, MMP7, MOK, MPRIP, MRPL9, MRPS2, MSRB2, MTCL1, MTHFD2, NAV2, NEDD9, NETO2, NFATC3, NFATC4, NMU, NNMT,
NOX4, NPIPB3, NPTX2, NUPR1, NUSAP1, NXN, OBSL1, ORAI3, ORC1, OSBPL10, P3H2, PACSIN2, PAN2, PAPSS2, PCK2, PCP4, PDE2A, PEG10, PERP, PFKM, PHACTR2, PHGDH, PHLDA2, PIAS3, PKD2,
PKP1, PKP4, PLBD1, PLEKHA5, PLK2, PLXNB2, PMM2, PNKP, PPIB, PPL, PPP1CB, PPP1R3C, PRKCH, PROM1, PRSS8, PRUNE2, PSAT1, PTGER4, PTPN3, PXDN, PYCARD, PYCR1, RAB38, RAI2, RAN,
RAP1GAP2, RMND5B, RND3, RPS4Y1, S100A2, SCGB1D2, SEL1L3, SFN, SH3BGRL, SH3TC1, SHMT2, SIK1, SLC25A6, SLC38A1, SLC7A5, SLPI, SMAD1, SNRPE, SOCS1, SOCS2, SORBS2, SPINT1, SPP1, SPRR1A, SPRR1B,
SSBP2, STC2, STK39, STOML2, SULT1C2, SVIL, SYT17, TACSTD2, TAGLN, TBC1D16, TBC1D9, TES, TFAP2C, TGFBI, TGFBR2, TGM2, TIMM9, TM4SF1, TMEM131L, TMEM45A, TNFRSF14, TNNT1, TPSAB1, TPSB2, TRAF5,
TRIB2, TRIB3, TRIM29, TSPAN4, TUBA1A, TUFT1, UBE3B, UGCG, USP13, USP9Y, VEGFA, VTCN1, WDR13, WEE1, YME1L1, ZNF544, ZNF586, ZNF750, ZNF83

Down-regulated or lower (246):
ABCA8, ABCG2, ABHD3, ABHD6, ACAT2, ACLY, ADA, ADAP2, ADH1B, ADIRF, ADM, AHCY, AK4, AMACR, ANPEP, ANXA1, AQP1, AQP4, AQP9, AREG, ARHGEF40, ASPA, ATP1A2, AZIN1, BAALC,
BHLHE41, BPHL, BRD2, C3AR1, C5AR1, CA2, CBFB, CCR1, CD14, CD302, CD93, CD99, CDC14B, CDC20, CDH2, CLEC11A, COL5A2, COTL1, COX6C, CRAT, CRIPT, CRK, CRLF3, CSF1R, CSPG5,
CX3CR1, CXCL14, CXCL8, CYBB, CYP26B1, CYTIP, DBI, DDX21, DDX39A, DHRS9, DNAJB1, DNAJB4, DOK5, DPY19L4, DRC9, DTNA, EDNRB, EFHD1, EGR2, EIF5A, EMP1, ERGIC2, EVI2A, EVI5, F2R,
FABP1, FABP7, FAM169A, FAR2, FBXO11, FGF1, FHOD1, FKBP14, FYB1, FZD3, G0S2, GATM, GCA, GINS2, GLA, GLUL, GNAI1, GNG5, GOLT1B, GPI, GPR137B, GPR183, GPX4, HILPDA, HLA-B,
HMGB3, HOPX, HSBP1, HSP90AA1, HSPA1A, HSPA6, HSPD1, IFI27, IFIT1, IFRD2, IGFBP6, IKZF1, IL17RB, INSR, ISG15, ITCH, ITM2C, JAKMIP2, JMJD6, JPT1, KCNJ16, KLK6, KRT20, LAIR1, LDHA,
LGI1, LMO2, LPAR1, LPL, LRRFIP1, LRRN3, LYN, MAB21L2, MAFB, MARCKS, MATN2, MCM6, MCUR1, MMD, MPHOSPH6, MPP1, MSX1, MT1F, MT1M, MX2, MYBPC1, NAT1, NAT2, NEFH, NINJ1,
NMB, NOLC1, NQO2, NR2F1, NUTF2, OAS3, PABPC4, PCDH9, PCK1, PCSK5, PDE3B, PEX11A, PFKFB3, PGAM1, PIP, PLAAT3, PLAUR, PLCB3, PLIN3, PLP1, PMP2, POLR3G, PPARG, PPBP, PPIF,
PRR5L, PSMB3, PTDSS1, PTHLH, PTPRD, PTX3, QKI, RAB8B, RASA4, RASSF2, RBBP4, RGCC, S100A10, S100B, SALL1, SAMSN1, SAR1A, SATB2, SCG2, SCG5, SERPINA1, SLC16A4, SLC26A3, SLC2A3, SLC39A8,
SLC4A4, SLC75A1, SLCO2B1, SMC1A, SNAP25, SORBS3, SORD, SPARC, SPATA2L, SPATS2L, SPINK1, SPOCK2, SRPX, SRPX2, STAT3, STK17A, TAC1, TCTN2, TF, TFPI2, THBS1, THBS4, TIMM13, TKTL1, TLR4,
TMBIM1, TMBIM6, TMED5, TMEM176B, TMEM255A, TMEM38B, TMEM50B, TRIM36, TSPAN8, TUBB, TUBB2A, TWIST1, UCHL1, VPS28, VSNL1, WIPF1, XAF1, ZEB2, ZG16, ZNF395, ZNF423

Set: Acivicin
